Set: LJP006 HME1 3H-lapatinib-0.37
Species: Homo sapiens
Database: Enrichr library LINCS L1000 Chem Pert
Set type: genes differentially expressed after treatment with a drug or compound
Resource: https://clue.io/

Up-regulated or higher (20):
- CDKN1B (cyclin dependent kinase inhibitor 1B)
- CHI3L2 (chitinase 3 like 2)
- CLU (clusterin)
- CYP1B1 (cytochrome P450 family 1 subfamily B member 1)
- DEPP1 (DEPP autophagy regulator 1)
- ID1 (inhibitor of DNA binding 1)
- ID3 (inhibitor of DNA binding 3)
- LPL (lipoprotein lipase)
- NUPR1 (nuclear protein 1, transcriptional regulator)
- OPTN (optineurin)
- PIK3R3 (phosphoinositide-3-kinase regulatory subunit 3)
- PLAC8 (placenta associated 8)
- PROM1 (prominin 1)
- RDX (radixin)
- S100P (S100 calcium binding protein P)
- SERPINA3 (serpin family A member 3)
- STX7 (syntaxin 7)
- TSC22D3 (TSC22 domain family member 3)
- VCAM1 (vascular cell adhesion molecule 1)
- XIST (X inactive specific transcript)

Down-regulated or lower (49):
- ACOT9 (acyl-CoA thioesterase 9)
- ARHGAP29 (Rho GTPase activating protein 29)
- BEX1 (brain expressed X-linked 1)
- CD55 (CD55 molecule (Cromer blood group))
- CDC42EP3 (CDC42 effector protein 3)
- CES1 (carboxylesterase 1)
- CHGB (chromogranin B)
- CHIC2 (cysteine rich hydrophobic domain 2)
- CPVL (carboxypeptidase vitellogenic like)
- CRIP1 (cysteine rich protein 1)
- DDX3Y (DEAD-box helicase 3 Y-linked)
- DHCR24 (24-dehydrocholesterol reductase)
- DNAJC12 (DnaJ heat shock protein family (Hsp40) member C12)
- DUSP4 (dual specificity phosphatase 4)
- DUSP6 (dual specificity phosphatase 6)
- EMP3 (epithelial membrane protein 3 (MAM blood group))
- ENC1 (ectodermal-neural cortex 1)
- ETV5 (ETS variant transcription factor 5)
- FLNA (filamin A)
- FLRT3 (fibronectin leucine rich transmembrane protein 3)
- FOSL1 (FOS like 1, AP-1 transcription factor subunit)
- HMGCS1 (3-hydroxy-3-methylglutaryl-CoA synthase 1)
- IER3 (immediate early response 3)
- IL1B (interleukin 1 beta)
- INHBA (inhibin subunit beta A)
- KDM5D (lysine demethylase 5D)
- KDM6B (lysine demethylase 6B)
- KRT6B (keratin 6B)
- LDLR (low density lipoprotein receptor)
- LMNA (lamin A/C)
- LPXN (leupaxin)
- MAFB (MAF bZIP transcription factor B)
- MAGEA3 (MAGE family member A3)
- MS4A6A (membrane spanning 4-domains A6A)
- MYC (MYC proto-oncogene, bHLH transcription factor)
- MYRF (myelin regulatory factor)
- PHLDA1 (pleckstrin homology like domain family A member 1)
- PHLDA2 (pleckstrin homology like domain family A member 2)
- PTGS2 (prostaglandin-endoperoxide synthase 2)
- RNASE1 (ribonuclease A family member 1, pancreatic)
- SELENOP (selenoprotein P)
- SERPINB2 (serpin family B member 2)
- SPRED2 (sprouty related EVH1 domain containing 2)
- TFAP2B (transcription factor AP-2 beta)
- TM4SF1 (transmembrane 4 L six family member 1)
- TPSAB1 (tryptase alpha/beta 1)
- TPSB2 (tryptase beta 2)
- VCAN (versican)
- VEGFA (vascular endothelial growth factor A)
